Increased drug resistance in A-375, Vemurafenib 2.0 µM
Homo sapiens, BioGRID ORCS

KO of hit genes confers resistance to vemurafenib

Cells: A-375 (Melanoma Cell Line)
Setup: Drug Exposure, 14 Days, Vemurafenib 2.0 µM
Phenotype: response to chemicals
Library: Brunello (human) (CRISPRn, knockout, Cas9)
Format: Pool, positive selection
Genes scored: 18960
Analysis: CRISPRanalyzer
Hit criterion: Score.1 (p-Value) < 0.05
Study: Goh CJH (2021), PMID 33604667

Hits (33):
- SGF29 (SAGA complex associated factor 29): p-Value 0.0004
- TAF6L (TATA-box binding protein associated factor 6 like): p-Value 0.0004
- SUPT20H (SPT20 homolog, SAGA complex component): p-Value 0.0004
- TADA2B (transcriptional adaptor 2B): p-Value 0.0004
- NF2 (NF2, moesin-ezrin-radixin like (MERLIN) tumor suppressor): p-Value 0.0004
- MED12 (mediator complex subunit 12): p-Value 0.0004
- TADA3 (transcriptional adaptor 3): p-Value 0.0004
- CUL3 (cullin 3): p-Value 0.0004
- TADA1 (transcriptional adaptor 1): p-Value 0.0004
- MED23 (mediator complex subunit 23): p-Value 0.0004
- NF1 (neurofibromin 1): p-Value 0.0004
- TAF5L (TATA-box binding protein associated factor 5 like): p-Value 0.0011
- MED15 (mediator complex subunit 15): p-Value 0.0011
- GFM1 (G elongation factor mitochondrial 1): p-Value 0.0016
- AHR (aryl hydrocarbon receptor): p-Value 0.0016
- MED19 (mediator complex subunit 19): p-Value 0.0034
- ANAPC11 (anaphase promoting complex subunit 11): p-Value 0.0038
- HIRA (histone cell cycle regulator): p-Value 0.0118
- MAU2 (MAU2 sister chromatid cohesion factor): p-Value 0.0169
- MARS2 (methionyl-tRNA synthetase 2, mitochondrial): p-Value 0.0205
- MED10 (mediator complex subunit 10): p-Value 0.0252
- PGD (phosphogluconate dehydrogenase): p-Value 0.0396
- VBP1 (VHL binding protein 1): p-Value 0.0396
- INTS15 (integrator complex subunit 15): p-Value 0.0443
- POLR3K (RNA polymerase III subunit K): p-Value 0.0466
- FOXD3 (forkhead box D3): p-Value 0.0466
- CAND1 (cullin associated and neddylation dissociated 1): p-Value 0.0466
- PELO (pelota mRNA surveillance and ribosome rescue factor): p-Value 0.0466
- CYP2R1 (cytochrome P450 family 2 subfamily R member 1): p-Value 0.0466
- SMARCA4 (SWI/SNF related BAF chromatin remodeling complex subunit ATPase 4): p-Value 0.0466
- CTC1 (CST telomere replication complex component 1): p-Value 0.0466
- CYC1 (cytochrome c1): p-Value 0.0466
- MRPS12 (mitochondrial ribosomal protein S12): p-Value 0.0473
